# PMAIP1

Organism: Homo sapiens
Source: Harmonizome dataset LINCS L1000 CMAP CRISPR Knockout Consensus Signatures
Set type: gene perturbation
Association: gene-gene associations by differential expression of gene A following perturbation of gene B
Measurement: gene expression by L1000 assay

phorbol-12-myristate-13-acetate-induced protein 1.  (NCBI Entrez Gene Database, 5366)

Increased expression (249):
LTF, SERPINA1, CHP1, AKR1C2, EFEMP1, MYBPC1, MAGEA3, BAMBI, WNT5A, G6PD, CES1, DKK1, AKR1C1, PLCB1, EXT1, BTF3P11, XIC, PGC, MGP, IGFBP2, FABP7, GABRP, FGG, RB1, CLIC3,
S100A8, PRR7, CHI3L1, SLPI, ENPP2, PODXL, NEAT1, PERP, SLC2A3, COL1A2, NUSAP1, TRPS1, MOXD1, LTBP1, ATN1, DDR2, MAGEA12, MME, KYNU, EPHX1, ZNF589, FGA, CLU, ZBTB18, RAD23B,
CD14, STC1, F3, PKM, NOTCH3, KIF14, PGD, F12, PCNA, ODAM, ABCC4, ANGPT1, AQP3, HP, ALDH3A2, DPYD, DEPP1, STEAP1, FGB, FMO2, S100A7, PPL, CLEC7A, TACSTD2, SERPINA3,
ROBO1, RDX, SMYD2, UBE2E3, TRIM28, GRINA, GTSE1, TPD52L1, VPS72, PITX3, GJA1, NPY, GLUL, C1RL, MAL, SINHCAF, TESC, STEAP3, PTPRK, PYGL, MMP12, LYN, BCL6, IVNS1ABP, SLC5A6,
XPO7, NPRL2, TBCD, YWHAE, ID1, CTSZ, PDHX, BCAT1, RCN2, KRT15, MYL6B, PRDX6, FPR1, DMAC2L, RAG1, TBC1D8, ATP11B, MTUS1, LUC7L3, TYMP, OXTR, DYNLL1, EHBP1, NQO1, FCN1,
ZIC1, SLN, PALMD, UBE2E1, NARF, CD1A, S100A12, SERPINB3, CAV2, MREG, FASN, CD93, BAD, HNRNPA0, S100A9, SNRPB, IL7R, PAPSS1, MMP7, COQ8A, PHC1, MAP2K6, ADM, AKAP1, AKR1C3,
CBX6, LEF1, FXR1, YBX3, AK4, APMAP, TTN, NIBAN1, NCAPD2, CX3CR1, LTA4H, HMGA1, OPHN1, BCL2L1, ADAM9, EXOSC4, CHRM3, RGS10, SERPINB4, SPTSSA, ZNF580, PTMS, UBE2S, JADE1, CHST2,
LYPLA1, SIRT3, CP, CD1B, ALDH3A1, POSTN, LMNB1, IL1R2, DMD, NNMT, NAMPT, PPM1H, NR3C1, RESF1, CD302, UQCRH, ATRN, FGL1, PPP6C, NOTCH2, ENO2, HSPA1A, KLK11, FLOT1, NFIB,
COPS2, MANSC1, KDM7A, RFNG, MTA1, METAP2, ADGRE1, SESN1, C4BPA, IER5, MAFB, BEX3, PTOV1, ARID4B, ATP13A3, TLR5, SAC3D1, TGFB1, BPI, RAD21, KRT14, NMU, ID2, RGCC, CAV1,
MAGEA1, PPP1CB, KRT5, SF3A2, CHPT1, SMARCD3, C11orf71, CMTM6, DDX11, IL1RAP, SFTPA2, PLBD1, TRIB3, LAMC1, PLOD2, BANF1, LAMB2, RPRD2, GGH, SOCS2, UBE2D1, ANP32E, RFTN1, PRMT1

Decreased expression (249):
RPS4Y1, CXCL14, IFI27, KRT20, RNASE1, CEACAM5, CEACAM6, ITM2C, WT1, SCGB2A2, CPE, ATP10B, STK10, IFI44L, LXN, RSAD2, IFI6, CASP10, PCK1, AZGP1, COMP, KRT19, IFIT1, ARID4A, MATN2,
PTGER4, ACKR3, MX1, MFAP5, COL11A1, MUC2, LRRC15, COL10A1, PLAU, ZG16, LGALS13, CCND2, SST, NT5E, FABP4, NPTX2, SCGB1D2, BCHE, CRABP2, IFITM1, PIN1, FABP1, SLC26A3, HOXD1, DDX60,
CLCA1, LGALS4, ARMCX1, TFF1, HEPH, FUT8, NCAM1, SPON1, CDKN1A, IFIT2, NID2, HBB, CILP, CA2, CHP2, QPCT, PDGFRL, TENT5A, CDKN2A, CLIC5, MMP10, KDM5D, MMP1, TLCD3A, RET,
PRUNE2, HERC5, SV2C, BHLHE41, PLAT, IL1A, ISG15, AOC1, OAS3, RIGI, FIS1, LIMA1, NPIPB3, GALC, GAL, HOXB7, FABP5, IRF7, SLC38A1, DDX3Y, CXCL11, CLDN7, SLC2A10, SLC44A4, IRF8,
ASS1, IFIT3, PXDN, CFD, DPT, ISG20, COG7, TOX3, ENPP1, MYO1D, FXYD3, ABAT, ST6GALNAC2, SCUBE2, SPINK4, GATA6, G0S2, MS4A12, FEZ1, TAC1, TMEM255A, RNF144A, SFRP4, COL14A1, PDE9A,
NELL2, GPA33, DCN, SORL1, DLK1, AKAP12, MGLL, MEG3, ASNS, MBL2, SDC1, GCG, HMGCS1, OAS1, BCAS1, DENND2D, SEL1L3, GCNT3, CDKN1C, CEACAM7, DHRS2, PIP4K2C, EIF1AY, OLFM4, RFC5,
SOWAHC, CEP15, HBEGF, TPSAB1, CTSK, SLAMF7, PTPRN2, OASL, KIF1A, PCK2, EPB41L3, FAM30A, ZNF165, AQP8, UBR7, SCGB2A1, NR3C2, MAGED2, OGN, MX2, XBP1, PROM1, MOAP1, TRIM36, DCLK1,
ACAT2, MAPK13, NANS, TSPAN1, FBXO21, FAM114A1, KRT8, ARMCX3, EPYC, DPYSL3, RNF128, LAMP1, ORC1, PPFIBP1, CREM, LRRC19, C1QTNF3, HSD11B2, FA2H, PTHLH, RAP1GDS1, CLDN3, TFF3, DNAJC12, SCNN1A,
RNF125, LYPD1, ESYT1, RAB8A, EIF5A, KLF4, PLAGL1, OAS2, LEFTY1, SCG5, ARPC1B, IFI16, GRB7, PPIC, SMAD3, MEP1A, PAPSS2, SP110, FXYD6, MICAL2, MSN, TRIM14, CDH17, NR4A2, TPD52,
CYFIP2, WARS1, RAI2, CDR2, TXNDC9, ARL14, ZDHHC11, RNF186, KCTD5, MS4A1, SLC30A1, GREM1, ETS1, RASA4, RETREG1, IFI44, FOXO1, PTPRH, PSMD2, REEP1, IGF1, MN1, PSAT1, SYT1

Link: https://ncbi.nlm.nih.gov/gene/5366
